Organism: Homo sapiens
Source: Enrichr library Kinase Perturbations from GEO
Set type: genes differentially expressed after knockdown, knockout, mutation or overexpression of the named gene
Resource: http://www.ncbi.nlm.nih.gov/geo/

Up-regulated or higher (300):
LUZP2, PLA2G4D, ATG16L1, MBP, GUCY1A1, LIPH, SHKBP1, SACK1E, OR2S2, KLHL41, USP27X, BMF, ZNF398, CPSF7, GASK1B, MIR4453HG, KCNN3, LRRK1, CAMK1D, TMED3, FAM162B, LY6G5B, TTL, FRMD7, BEX4,
CHRNA3, ZBTB7B, HJURP, TIMP4, PLEKHB2, KCNK18, HTR3A, TPTE, PKN2-AS1, PRDM16, TXN, MGAT5B, SPTBN2, IRX4, AKT3, BLOC1S1, PROS1, C5orf46, CRYBA4, HPF1, SLC22A8, SNORD43, SLC16A5, ATXN7L3B, LOC100132352,
OGFR, UQCC2, FTSJ1, STMN1, SNORD30, SMG6, VSX2, PACS2, THBS1, HSPD1, VWA5B2, CTBP2, DLGAP4, IZUMO4, SPANXN5, TRAT1, MEG9, C9orf163, ZNF641, HINT1, MFSD8, SHOC1, NDUFC1, TULP3, RFC4,
ZSCAN2, OR5K2, FBXL14, SEPTIN2, PRODH, PDE9A, ERV3-1, IL12RB2, TCEAL2, NHERF2, KRTAP21-1, SUMO4, SNX1, REL, C17orf100, STMN4, BCL3, TBC1D26, HOXC-AS1, CYB5D2, GJA4, ALX4, PMVK, NSD3, CFB,
TADA1, ASB9, SPANXD, BCL7A, MORN4, ALDH7A1, ASIC3, BTF3, ORAI1, FEN1, TERC, BTBD7, HPCAL4, SCUBE1, KIF19, TSHZ1, DIP2A, OR2T27, ASB14, PPT2, CD84, WASHC3, SAMD3, DLL4, CCDC8,
ORM2, TELO2, TFAP2B, NRG1, CFAP418, AADACL3, PCOLCE, TPK1, TTTY16, ARL10, ZC3H12A, MZT2B, SNX7, AMZ2, SLC4A3, PODNL1, H2BC13, UNC13D, PAAF1, FAM156A, KIFC1, LOC100287877, LOC101927592, ZNF76, GLRX,
LCE3B, FOSB, UGT1A6, SRXN1, ARMC3, LINC03124, PINX1, PRSS21, ADGRG6, PCBP4, VSIG8, OR2M4, VAC14, RNASE4, RASAL1, MKRN2, CTRB2, ROGDI, DYNLT1, GRM4, AP2B1, COL6A4P1, BCAM, MFN2, ANKRD18DP,
TMEM80, FUT9, UQCRH, OPA3, GFRA1, SPEF2, KRTAP15-1, STK31, MRPL4, ETV3, HNRNPA1L2, MAPK4, CAST, RAB31, IGSF8, SIRPG, IDS, BRCC3, TREX2, SULT2A1, CCDC122, TENT4A, MLNR, TNFSF15, PPP1R13L,
LOC101928370, IDH2, FBXO32, DAPL1, WFDC8, GGTLC1, BHMT, RAB15, H3-3B, MYT1, RNF157, ZP1, PLA2G7, SV2C, NR3C2, ROMO1, NOVA1-DT, CAVIN4, MLF2, KDSR, STEAP2, TAGLN3, CXCL12, DMC1, TAAR6,
KCNAB2, PNMA1, LOXL1, RNF26, DLX4, GAGE2B, UNC80, ADGRE1, LLGL2, CORO1A, THOC3, QSOX1, KDM4B, KLHL5, SCN1B, AIFM1, NTRK1, INSL5, SMYD1, MRPL18, DNAAF4, SEMA7A, LYZ, RPTOR, TRIM49D1,
OSTF1, RTN4RL1, MTSS2, BLACAT1, NUAK1, PIMREG, MYL2, GCH1, RGS13, MICAL3, ZBTB9, OR52K1, KAZN, SH2D3A, GRIN2C, DCDC2B, NCDN, LPAR3, SHOX, LOC100507420, BAIAP2-DT, MIS18A, SDF2, IBA57, ZNF670,
HDGFL2, RASSF4, ALDH1A3, HMGN3, PAPSS2, GABBR2, LIMS3, LINC01398, TP53I3, CENPS-CORT, IFNA14, TMEM86B, FRMPD1, CLEC4C, DCLRE1B, PWWP2B, GPR173, PDCD1LG2, P2RX2, UGT1A4, LAD1, HHLA2, SIN3B, LAIR1, PODN

Down-regulated or lower (300):
ACACA, ACCS, ACR, ACRBP, ACTL6A, ACVR1B, ADA2, ADAM15, ADAM19, ADGRF5, ALG2, ALOX12, ANKHD1, ANKRD1, ANKRD31, ARHGAP11B, ARHGAP42, ARRB1, ARRDC2, ASAP3, ASPHD1, B3GNT6, BCL2L13, BCL2L15, BDNF,
BIRC6, BORCS8-MEF2B, C1orf162, C7orf33, CAB39L, CABIN1, CACNA1I, CALN1, CCDC33, CCNA1, CCNJ, CD74, CDC14A, CEMIP, CFAP161, CFAP276, CFAP73, CFHR4, CLEC1B, CMIP, CNOT4, CNTNAP3, COL15A1, COPS3, CPXM1,
CRADD, CREB5, CRHR2, CWH43, CYLC2, CYP7A1, DCAF4L1, DDR2, DHRS9, DLK2, DOK5, DOK6, DPYD, DUSP19, DYNC1H1, EFCAB5, EFCAB6, EGFLAM, EHMT2, ELK4, ELSPBP1, EMC1, ENDOV, EPC2, ERCC6,
ERN1, ETV2, EYA1, EYS, FAM168A, FAM184A, FAM224A, FAM25A, FAM9A, FARS2, FARSB, FBXL22, FCSK, FGL1, FIGNL2, FLCN, FOLH1, FOSL2, FOXD4L4, FOXJ3, FOXN3, G0S2, GABRR3, GAGE12G, GALP,
GALR3, GLT6D1, GNAI3, GOLGA8B, GORASP2, GP6, GRID2IP, GRPEL2, GSTTP2, H2BC10, H2BC9, HAND2-AS1, HCFC1-AS1, HEATR4, HINFP, HK3, HPX, HR, HS3ST4, HYDIN, IFT43, IGFL3, IGSF11, INAVA, IRF9,
ISG20, ITPRIP, JAK3, KATNAL2, KCNA6, KCNC1, KCNC2, KCNJ4, KCTD11, KLF5, KLRC3, KMT5B, KPNB1, KRTAP13-2, KRTAP20-4, L1CAM, LCE3A, LDHC, LHB, LINC00628, LINC00658, LINC00706, LINC00841, LINC01028, LIPE,
LOC101927450, LOC101927495, LOC101927516, LOC101927845, LOC101928002, LOC102724096, LOC145678, LOC284933, LOC400743, LOC729950, LRRC8B, LYG2, LZTS2, MADD, MAG, MAPK10, MAST1, MATN1, MECR, MEDAG, METTL25, MGST1, MICB, MIR124-1HG, MMGT1,
MMP9, MPO, MRGPRF, MTUS2, MUC20, NAA60, NDUFAF6, NEDD4, NEFM, NFX1, NHLRC1, NHS, NIM1K, NPEPL1, NPHS2, NR5A2, NREP-AS1, NYAP2, OIT3, OPCML, OR10Z1, OR4Q3, OR52J3, OR5H6, OR5L2,
OR6B1, OR6C2, PABPC1L2A, PACRG-AS1, PADI3, PARP10, PBX3, PDCL3P4, PDE7B, PGLYRP4, PLXNB1, PRAM1, PRRX1, PRRX2, PRSS33, PSCA, PSG6, PSME4, PUS7L, RAB7B, RABL3, RAD52, RASIP1, REG4, REPS2,
RFT1, RNU11, RPS7, RS1, RTP4, RYR3, SBSN, SCG5, SCRT1, SDC1, SEC14L3, SERPINA10, SH2D3C, SH2D5, SH3RF3, SH3TC2, SLC12A3, SLC14A1, SLC18A2, SLC23A2, SLC33A1, SLC3A2, SLC48A1, SLC5A10, SLC6A12,
SLC6A2, SLC9D1, SLFN12, SMAD4, SMPD3, SNCB, SNORD42B, SORCS2, SPAG11A, SPATA25, SPINK6, SPRN, STPG4, STX18-AS1, STYXL2, TAF1C, TASOR2, TCAF2, TGDS, TGFBR2, TIAM2, TMEM140, TMEM50B, TNFRSF13B, TSPAN19,
TSPEAR-AS1, TSPYL6, TXK, UBQLNL, UBR2, UCP1, VEGFA, VPS72, VSTM2A, VSTM4, VTI1A, WDR87, WHAMMP2, YJU2B, ZIC4, ZNF180, ZNF182, ZNF226, ZNF365, ZNF396, ZNF649, ZNF658, ZNF77, ZNF8, ZPLD1

Gene set: SNRK_overexpression_127_GSE30185
Study: GSE30185
